Organism: Rattus norvegicus
Source: Enrichr library DrugMatrix
Set type: genes differentially expressed in rat or human cells and tissues after a compound
Resource: https://ntp.niehs.nih.gov/drugmatrix/

Up-regulated or higher (313):
Abra, Acadl, Acot13, Acta1, Adamts1, Anxa1, Araf, Arhgdib, Atf3, Atp5f1d, Atp5mc2, Atp5mf, Atp5po, Baat, Babam2, Bnip1, Bola1, Bola3, Btg2, Bud31, C18h18orf32, C1h11orf58, Capg, Cavin1, Ccl2,
Ccl5, Ccn2, Ccnd2, Cd63, Cd74, Cebpd, Chchd3, Chrac1, Chst10, Ciao2a, Cidea, Cisd3, Ckm, Clpp, Clybl, Cmbl, Col4a1, Col6a1, Col6a3, Commd6, Cops9, Copz2, Coq3, Cox14, Cox17,
Cox5a, Cox6a2, Cox8b, Cpd, Crem, Cryab, Csrp3, Cstb, Ctla2a, Ddit4l, Decr1, Depp1, Dhdds, Dnajc15, Dot1l, Dstn, Eci3, Eef1b2, Eif2s1, Eif2s2, Eif3a, Eif3g, Eif3h, Eif4a1, Enc1,
Esam, Esd, Etfb, Ets2, Fabp4, Fam111a, Fam162a, Fh, Fmc1, Fos, Gadd45a, Gadd45gip1, Gbe1, Gclc, Gclm, Ghdc, Gipc2, Glod5, Gpihbp1, Grpel1, Gtf2h5, Guk1, Hao2, Hddc3, Higd1b,
Hikeshi, Hltf, Hmga2, Hopx, Hprt1, Hrg, Hsbp1, Hsd17b10, Hspa8, Hspb7, Hspb8, Hspe1, Ibsp, Ier2, Ifngr1, Ifrd1, Inhbe, Isoc2b, Itgb1bp2, Jtb, Jun, Kcnt1, Kgd4, Kmt2b, Ldaf1,
Lgals1, Lmcd1, Lmod2, Lrpprc, Mag, Manf, Marcksl1, Mcee, Med1, Med21, Micos10, Mif, Mlip, Mrpl14, Mrpl15, Mrpl18, Mrpl21, Mrpl30, Mrpl32, Mrpl42, Mrpl45, Mrpl53, Mrpl9, Mrps14, Mrps16,
Mrps23, Mrps24, Mrps28, Mrps33, Mrps35, Msrb1, Myl3, Mylk3, Nap1l4, Naxe, Ndufa10l1, Ndufa3, Ndufaf8, Ndufb7, Ndufb8, Ndufs7, Ngdn, Nlgn2, Nme2, Npm1, Pabir1, Palm2akap2, Park7, Pde4b, Pdk4,
Pdlim1, Pdlim3, Pecr, Penk, Per1, Perp, Pfdn1, Pfdn5, Phlda1, Phpt1, Pigo, Pklr, Pkp2, Plaa, Plaat3, Polr2f, Pop5, Popdc2, Ppa1, Ppargc1a, Ppie, Ppp1ca, Ppp2ca, Prdx1, Prdx2,
Prpsap2, Psma2, Psma4, Psma5, Psma6, Psmb10, Psmb4, Psmb7, Psmc4, Psmd11, Psmd3, Psmd4, Psme1, Ptcd3, Pxmp2, Qki, Rab11a, Rab11b, Rab29, Rab5if, Ran, Rangrf, Rd3l, Retsat, RGD1561181,
Rgs2, Rgs5, Rhoa, Rhobtb2, Rhoc, Rnaset2, Rock2, Rpl10, Rpl10a, Rpl29, Rpl32, Rpl35a, Rpl6, Rps10, Rps11, Rps15, Rps17, Rps19, Rps20, Rps3a, Rps6, Rpsa, RT1-Da, S100a16, S100a4,
Sdhd, Selenof, Selenoh, Selenow, Sert1, Sertad1, Sh3bgr, Sik1, Skic8, Slc25a3, Slc4a1ap, Smad5, Smim7, Snrpb, Snw1, Son, Spink8, Srrm2, Srsf5, Stk10, Stmp1, Swi5, Tacr1, Tagln2, Tarbp2,
Tbca, Tcea3, Tceal8, Tceal9, Tcf4, Tcp11l2, Tefm, Timm10, Timm8a1, Tmem11, Tmem126a, Tmem256, Tmem82, Tnfrsf12a, Tnni3, Tob2, Tpm4, Trappc2l, Trappc5, Trim63, Trir, Tsc22d1, Ttc1, Txn1, Txndc12,
Tyrobp, Ugp2, Uqcc1, Uqcc2, Use1, Uxt, Vdac3, Vps25, Vps29, Vps51, Xirp1, Zfand6, Zfp36

Down-regulated or lower (287):
Abcf1, Acaa2, Acadm, Acads, Acadvl, Acox1, Acsl3, Actn2, Adam15, Adnp, Adora3, Afg3l2, Agl, Aifm1, Akt1, Akt2, Alas1, Alas2, Aldh6a1, Alpk3, Amfr, Ankrd10, Ankrd9, Anp32e, Ap2m1,
Apoe, Arap1, Arid2, Arl2bp, Arl8b, Atp1b1, Atp5f1a, Atp5mc3, Atp5pb, Bckdhb, Bles03, Bmal1, Bpnt1, Bsg, Btbd1, Ca3, Calm3, Cand1, Canx, Cast, Cav1, Cavin2, Ccdc141, Ccdc47, Ccdc80,
Ccni, Cd36, Cep85, Cggbp1, Cisd1, Clic2, Clic4, Clpx, Clu, Coa5, Copa, Coq10a, Cox10, Cpt1a, Cpt1b, Crat, Cs, Csde1, Ctbp1, Ctdsp1, Cxxc5, Cycs, Dab2ip, Dcn, Ddc,
Ddx50, Dennd5a, Dhrs7c, Dkk3, Dlat, Dlc1, Dnpep, Doc2g, Dus1l, Dusp7, Dync1li2, Dynll1, Ece1, Echs1, Egln1, Egln3, Ehd1, Ehd4, Eln, Emc10, Fat1, Fbln5, Fbxw5, Fhl2, Flna,
Fth1, G0s2, Gask1b, Gda, Gja1, Got2, Gpc1, Gpx3, Grn, Hadh, Hadhb, Hcfc1r1, Hhatl, Hmgn3, Hnrnpk, Hnrnpm, Hrc, Hspa5, Hspb6, Htra3, Id3, Igfbp5, Immt, Inha, Inpp5a,
Ints14, Ip6k1, Irf7, Isca1, Itga7, Itgb1, Itm2c, Ivd, Jup, Kank1, Kansl2, Kat2b, Kcna2, Kcnk3, Lamb2, Lamp1, Larp7, Ldb3, Ldha, Ldhb, LOC120101643, LOC685548, LOC690109, Lrpap1, Lrrfip2,
Ltbp4, Lzts2, Macrod1, Maged2, Man2c1, Mavs, Mdh2, Med25, Mfn2, Mgp, Miga2, Mims1, Mmp15, Mmp2, Mpc1, Mrfap1, Mxd4, Myadm, Myh11, Napa, Ndrg4, Ndufb11, Ndufb5, Ndufs2, Nexn,
Nfib, Nnt, Nptxr, Nrbp2, Nudt4, Obscn, Pacsin2, Pcbp1, Pcca, Pfkm, Pgam1, Pgk1, Pgm2, Phb2, Pitrm1, Pkig, Plpp3, Pmp22, Pmvk, Pnrc1, Pnrc2, Ppm1b, Ppp1cb, Ppp1r3c, Prcc,
Prodh1, Prph, Prr5l, Ptpn11, Rbbp7, Rcan2, Rela, Rere, Rhot1, Rmnd5a, Rnase4, Rnf10, Rpl12, Rpl23, Rps8, Rraga, Rtl8a, Rxrg, Samm50, Scn7a, Scp2, Sdcbp, Sdhb, Selenop, Serbp1,
Sf3b2, Slain2, Slc12a7, Slc16a1, Slc25a4, Slc38a2, Sln, Smpd1, Snx33, Sod2, Sorbs1, Sorbs2, Sox18, Sparc, Sparcl1, Sptbn1, St3gal5, Strap, Suclg1, Sugp2, Dst, Sypl1, Tardbp, Tcp1, Tgfb3,
Thada, Tjp1, Tle5, Tm9sf2, Tmem134, Tmem204, Tmem38a, Tmem41a, Tmem65, Tmem80, Tmpo, Tnnt2, Tns1, Tpm2, Tprg1l, Tpt1, Trim35, Tsc2, Tsen34, Tspan3, Tuba1b, Tubb5, Txnip, Ubqln1, Ucp1,
Ucp2, Uqcrc2, Uqcrh, Vim, Wdr13, Wdr83os, Wsb2, Ybx3, Ypel3, Ywhah, Zfp36l1, Zfp644

Gene list: Ouabain-144 mg/kg in CMC-Rat-Heart-3d
